# Cdk8 19 Senexin Tnf-Alpha GSE101629 3

Organism: Homo sapiens
Source: Enrichr library RNAseq Automatic GEO Signatures Human
Set type: genes differentially expressed between conditions of a GEO RNA-seq study

Up-regulated or higher (250):
NUP62, JUNB, MTCL2, NFKB2, PHLDB2, MFHAS1, CHD4, FLNA, CD83, ZACN, MARCKS, BCR, GOLGA2P7, EFNA1, HCFC1, CNOT9, UNKL, MICB, EIF6, TRAF3, TLX3, NFKBIB, TMCC3, TNIP1, TP53,
UBE2S, HTT, MIDEAS, TAP1, CEMIP2, ATXN2L, HSPA1A, IER3, SQSTM1, RP11-512M8.5, PNRC1, PUS1, ASB6, PANX1, CYC1, DEPP1, OPTN, TRRAP, LARP6, KMT2A, TTC21B, TAPBP, DDX3X, NFKBIZ, CELSR1,
RIGI, MASTL, CXCL6, ALAS1, SLC16A6, SCARF2, SIX4, CYLD, PKD1P1, SGPP2, SLC2A6, SIX5, IRAK2, GADD45A, TJP2, IRGQ, DDR1, BCOR, FGFR2, TOM1L2, JUND, CXCR5, CRIM1, PLAT, NFE2L3,
SYNE2, SRCAP, SSTR2, SLC39A1, HELZ2, BCAR3, AC241585.1, CXCL2, NFKBIA, HES4, PRELID1, NRARP, CXCL8, BIRC3, PPP1R15A, IGF2BP1, IL6ST, NDNF, TGIF2, HMGXB4, EIF1, TIFA, IRF2BPL, ESPL1, SMURF1,
MICAL3, GREM1, TOMM40, KLF10, AC245100.1, REL, CCL20, UQCRFS1P1, CCL2, IER2, IER5, MAP3K8, DUSP8, PTGES, CLUHP3, JUN, SLC16A9, GTF3C4, C6orf62, NINJ1, ZBTB10, SDC4, NECAP2, VIM, BBC3,
TNC, AC002310.11, RAB9A, ETS1, ZBTB21, PRPF8, C1QTNF1, BMP2, DYNC1H1, FOXP4, TBC1D9, KMT2D, MSX1, BCL3, TFAP2C, ZHX2, MCL1, HIVEP2, RBM38, CA2, RFX5, NFATC1, IRF1, TFE3, SLC12A7,
PPAN-P2RY11, ZFHX3, COL7A1, DUSP16, CXCL1, CSF1, RGS16, BTG2, PDPN, PKMYT1, SSBP3, RHOBTB2, TRIM47, RAB3IP, USP43, TRAF4, IRF2, FZD9, CALCB, PTX3, TRAPPC5, ARHGEF40, B4GALT1, SERPINB8, FJX1,
MAP3K11, TLNRD1, AL513122.2, NHLH2, ZNF3, NXT1, CXCL10, TRIP10, TAF4B, REPIN1, MYH9, CHST15, EPHA2, ZFP36L2, SNAPC4, H1-10, NFKB1, IL27RA, EGLN2, DRAM1, IFNGR2, ANKRD33B, CDC42EP1, USP36, DUSP1,
TNFRSF9, TFPI2, TNFRSF12A, NFKBIE, EPPK1, RP11-1280N14.3, PHLDA1, ZFP36L1, PIM3, NUP153, CXCL3, IRS4, OAS3, KLF9, ABTB2, PLAU, ARID1A, IGSF3, KCTD11, YIF1A, PATL1, RAB34, TNFAIP3, PISD, G3BP1,
KIRREL1, PRRC2A, EIF2S3, CNTNAP1, SAMD4A, GADD45B, SPEN, TNFRSF10B, ZBTB5, EIF4A3, IL32, ZC3H12C, PPIF, RELB, TUBB2B, EN2, FASN, TICAM1, MBNL2, SYNGR2, ATF3, PPP1R15B, NEDD4L, PMAIP1, EIF3CL

Down-regulated or lower (250):
ADAMTS1, ADAMTS15, AL031664.1, AL109923.1, ANKRD13C, ANKRD50, ANP32B, ARAP2, ARHGAP21, ARHGEF26, ARL13B, ARSK, BAMBI, BASP1, BCDIN3D, BCL2L11, BMF, BMI1, BNIP3, CACYBP, CALM2, CAMKK1, CANX, CARD10, CBLB,
CBX3, CBX8, CCAR1, CCDC112, CCN2, CCNG2, CDKN1B, CDS1, CFDP1, CH17-64J14.4, CHML, CITED2, CLK1, CNNM1, CXADR, CXXC4, DACT1, DBP, DCAF16, DDIT4, DHFR, DIPK2A, DLC1, DLG3, DLX3,
DLX6, DYNLL2, EEA1, EEF1A1, EEF1B2, EEIG1, EFNB2, EIF3C, EIF3J, EIF4B, EIF5B, EPHA4, EPHA7, ESCO1, FAM217B, FCHO2, FIGN, FMR1, FRAT2, FRMD6, FZD1, FZD4, GAB3, GLCE, GLRX,
GLUL, GOLIM4, GPR157, GPRIN3, GTF2IP1, H1-0, H3-3A, HACD3, HEY1, HMGB1, HMGCR, HMGN1, HMGN2, HMMR, HNRNPA2B1, HNRNPA3, HOXA10, HOXA11, HOXA13, HOXA5, HOXA9, HSP90AA1, ID1, ID2, ID4,
IDI1, IFFO1, IFIT1, IGFBP5, INSIG1, ISL1, IVNS1ABP, JADE2, JARID2, KAT6B, KCNJ8, KCTD12, KDM7A, KIT, KLF15, LARP7, LASP1, LBH, LDHA, LHX4, LIMA1, LMO4, LPAR3, LUC7L3, MACIR,
MAF, MAP1B, MB21D2, MET, MN1, MRFAP1L1, MT-ATP6, MT-ATP8, MT-ND3, MTARC1, NDRG1, NEMF, NPM1, NR2F1, NR2F2, NREP, NRIP1, NRP1, NSRP1, OR2A20P, PAG1, PALM2AKAP2, PALS1, PBX3, PCDH18,
PCDH9, PDE4A, PGF, PGK1, PIERCE2, PIGN, PIK3R3, PLOD2, PLPP3, PNISR, PNN, PPARGC1A, PPIG, PRPF38B, PRSS23, PSIP1, PTCH1, PTDSS1, PTGR3, PTMA, PTP4A2, PVR, RAPGEF5, RDX, RGPD8,
RGS2, RIMBP3B, ROCK1, ROCK2, RP11-298I3.5, RP11-61N20.3, RP11-849F2.7, RP2, RP5-850E9.3, RPL14, RPL17-C18orf32, RPL21, RPL23AP42, RPL24, RPL41, RPL5, RPS23, RPS24, RPS3A, RPS6, SC5D, SCD, SEC62, SEMA6D, SEPTIN7,
SESN3, SIM1, SLC25A36, SLC38A2, SLC7A2, SMAD6, SMC4, SMS, SOSTDC1, SQLE, SRRM1, SSB, ST3GAL5, STC1, STC2, TBCA, TENT5A, TFAP2A, TGFBR3, TIPARP, TMA7, TMEM170B, TMEM185A, TMT1A, TOB1,
TOP2A, TOX3, TPT1, TRIB2, TRIM52, TRPS1, TSC22D3, TSPYL2, TXNIP, U2SURP, UBE2F-SCLY, UBTF, UNC5B, UPF2, VANGL1, VLDLR, YEATS4, YWHAE, ZBTB12, ZBTB18, ZIC2, ZMYND8, ZNF326, ZNF503, ZNF552

Study: GSE101629
